Organism: Homo sapiens
Source: Enrichr library LINCS L1000 Chem Pert
Set type: genes differentially expressed after treatment with a drug or compound
Resource: https://clue.io/

Up-regulated or higher (51):
- ABAT (4-aminobutyrate aminotransferase)
- ABLIM1 (actin binding LIM protein 1)
- AKR1C3 (aldo-keto reductase family 1 member C3)
- ANXA6 (annexin A6)
- ANXA9 (annexin A9)
- ARID5B (AT-rich interaction domain 5B)
- BEX3 (brain expressed X-linked 3)
- CAST (calpastatin)
- CCL5 (C-C motif chemokine ligand 5)
- CD24 (CD24 molecule)
- CDKN1A (cyclin dependent kinase inhibitor 1A)
- CYB5A (cytochrome b5 type A)
- CYFIP2 (cytoplasmic FMR1 interacting protein 2)
- CYP4B1 (cytochrome P450 family 4 subfamily B member 1)
- DDB2 (damage specific DNA binding protein 2)
- DKK3 (dickkopf Wnt signaling pathway inhibitor 3)
- FAS (Fas cell surface death receptor)
- FDXR (ferredoxin reductase)
- GADD45A (growth arrest and DNA damage inducible alpha)
- GDPD5 (glycerophosphodiester phosphodiesterase domain containing 5)
- ISG15 (ISG15 ubiquitin like modifier)
- LIMCH1 (LIM and calponin homology domains 1)
- MARCKS (myristoylated alanine rich protein kinase C substrate)
- MIR22HG (MIR22 host gene)
- MX2 (MX dynamin like GTPase 2)
- MYO6 (myosin VI)
- NEDD9 (neural precursor cell expressed, developmentally down-regulated 9)
- ORAI3 (ORAI calcium release-activated calcium modulator 3)
- OXTR (oxytocin receptor)
- PBX3 (PBX homeobox 3)
- PCSK6 (proprotein convertase subtilisin/kexin type 6)
- PEG10 (paternally expressed 10)
- PLEKHB1 (pleckstrin homology domain containing B1)
- PON2 (paraoxonase 2)
- RAB9A (RAB9A, member RAS oncogene family)
- RFX5 (regulatory factor X5)
- ROBO1 (roundabout guidance receptor 1)
- RPS27L (ribosomal protein S27 like)
- SCGB2A2 (secretoglobin family 2A member 2)
- SDC2 (syndecan 2)
- SERPINE1 (serpin family E member 1)
- SESN1 (sestrin 1)
- SGCE (sarcoglycan epsilon)
- SPOCK2 (SPARC (osteonectin), cwcv and kazal like domains proteoglycan 2)
- TCIM (transcriptional and immune response regulator)
- TENT5A (terminal nucleotidyltransferase 5A)
- TNFRSF10B (TNF receptor superfamily member 10b)
- TNNC1 (troponin C1, slow skeletal and cardiac type)
- TRIM22 (tripartite motif containing 22)
- TUSC3 (tumor suppressor candidate 3)
- ZMAT3 (zinc finger matrin-type 3)

Down-regulated or lower (64):
EXO1 KLK11 CDC25A FGFR3 HP COL6A2 MYBL2 MMP12 MAN1A1 JCHAIN USP6NL AMD1 CENPU HOPX RRM2 IGFBP7 ADRB2 CDT1 LEF1 DTL VCAM1 GPNMB NIBAN1 TMEM158 OLFM4
USP1 MAD2L1 TRIB2 PRKDC DCK FEN1 LCN2 CDC6 IDO1 RGS2 NPY RFC5 MCM4 PTPRC DBF4 CHI3L1 UBR7 SMARCA4 BCR KCTD12 TTC3 LTF PRKD3 HHEX NR2F1
KHDRBS3 PRSS3 H1-0 BRCA1 DCN CDC45 IGLL1 CCDC86 G0S2 MN1 EIF5A SFRP1 ATAD2 PDLIM5

Gene set: LJP005 A549 24H-tozasertib-0.37
